GSE178267 2 V 4 VEMURAFENIB HUMAN
Homo sapiens, Enrichr library RummaGEO DrugPerturbations 2025

Study: GSE178267
Set type: genes differentially expressed after treatment with a drug or compound
Resource: https://rummageo.com/

Up-regulated or higher (138):
- ABLIM2 (actin binding LIM protein family member 2)
- ACAA2 (acetyl-CoA acyltransferase 2)
- ACACA (acetyl-CoA carboxylase alpha)
- ACADVL (acyl-CoA dehydrogenase very long chain)
- ACO2 (aconitase 2)
- AJUBA (ajuba LIM protein)
- ANK1 (ankyrin 1)
- ANKRD1 (ankyrin repeat domain 1)
- ANO2 (anoctamin 2)
- AOPEP (aminopeptidase O (putative))
- ARMS2 (age-related maculopathy susceptibility 2)
- ARRDC4 (arrestin domain containing 4)
- ATOH8 (atonal bHLH transcription factor 8)
- B3GALT2 (beta-1,3-galactosyltransferase 2)
- B4GALT1 (beta-1,4-galactosyltransferase 1)
- BLTP3A (bridge-like lipid transfer protein family member 3A)
- BMP5 (bone morphogenetic protein 5)
- BTBD19 (BTB domain containing 19)
- C1orf167 (chromosome 1 open reading frame 167)
- C4A (complement C4A (Chido/Rodgers blood group))
- CACNA2D3 (calcium voltage-gated channel auxiliary subunit alpha2delta 3)
- CCDC80 (coiled-coil domain containing 80)
- CD82 (CD82 molecule)
- CDH10 (cadherin 10)
- CDKN1B (cyclin dependent kinase inhibitor 1B)
- CLIP3 (CAP-Gly domain containing linker protein 3)
- COL5A3 (collagen type V alpha 3 chain)
- CRYAB (crystallin alpha B)
- CSF3R (colony stimulating factor 3 receptor)
- CYBRD1 (cytochrome b reductase 1)
- CYP4F12 (cytochrome P450 family 4 subfamily F member 12)
- CYSLTR2 (cysteinyl leukotriene receptor 2)
- DAB2 (DAB adaptor protein 2)
- DHRS7C (dehydrogenase/reductase 7C)
- DKK3 (dickkopf Wnt signaling pathway inhibitor 3)
- DNASE2 (deoxyribonuclease 2, lysosomal)
- DOK7 (docking protein 7)
- DSC3 (desmocollin 3)
- DTD2 (D-aminoacyl-tRNA deacylase 2)
- DTX4 (deltex E3 ubiquitin ligase 4)
- EFEMP1 (EGF-like fibulin extracellular matrix protein 1)
- EPHB6 (EPH receptor B6)
- EPS8L2 (EPS8 signaling adaptor L2)
- ERMAP (erythroblast membrane associated protein (Scianna blood group))
- FBLN2 (fibulin 2)
- FCGR1A (Fc gamma receptor Ia)
- FGF14 (fibroblast growth factor 14)
- FLYWCH2 (FLYWCH family member 2)
- FSCN2 (fascin actin-bundling protein 2, retinal)
- FUCA1 (alpha-L-fucosidase 1)
- GALNT1 (polypeptide N-acetylgalactosaminyltransferase 1)
- GJA1 (gap junction protein alpha 1)
- GJB5 (gap junction protein beta 5)
- GPA33 (glycoprotein A33)
- GPR179 (G protein-coupled receptor 179)
- GSE1 (Gse1 coiled-coil protein)
- HAPLN2 (hyaluronan and proteoglycan link protein 2)
- HCST (hematopoietic cell signal transducer)
- HEATR5A (HEAT repeat containing 5A)
- HGSNAT (heparan-alpha-glucosaminide N-acetyltransferase)
- HIVEP1 (HIVEP zinc finger 1)
- HOGA1 (4-hydroxy-2-oxoglutarate aldolase 1)
- HPS5 (HPS5 biogenesis of lysosomal organelles complex 2 subunit 2)
- HSPG2 (heparan sulfate proteoglycan 2)
- IGFL1 (IGF like family member 1)
- IL15 (interleukin 15)
- IL1RN (interleukin 1 receptor antagonist)
- JDP2 (Jun dimerization protein 2)
- JPH2 (junctophilin 2)
- KCNT2 (potassium sodium-activated channel subfamily T member 2)
- KIAA0319L (KIAA0319 like)
- KLRC3 (killer cell lectin like receptor C3)
- KLRC4-KLRK1 (KLRC4-KLRK1 readthrough)
- KRT13 (keratin 13)
- KRT5 (keratin 5)
- LAD1 (ladinin 1)
- LAPTM4A (lysosomal protein transmembrane 4 alpha)
- LATS2 (large tumor suppressor kinase 2)
- LCN6 (lipocalin 6)
- LDLRAD2 (low density lipoprotein receptor class A domain containing 2)
- LRRC75A (leucine rich repeat containing 75A)
- LY6G5B (lymphocyte antigen 6 family member G5B)
- MAN2A2 (mannosidase alpha class 2A member 2)
- MAPK4 (mitogen-activated protein kinase 4)
- MARCHF1 (membrane associated ring-CH-type finger 1)
- MEGF9 (multiple EGF like domains 9)
- MGP (matrix Gla protein)
- MRC2 (mannose receptor C-type 2)
- MXRA5 (matrix remodeling associated 5)
- NAB2 (NGFI-A binding protein 2)
- NAGLU (N-acetyl-alpha-glucosaminidase)
- NCKAP5 (NCK associated protein 5)
- NDFIP2 (Nedd4 family interacting protein 2)
- NKIRAS2 (NFKB inhibitor interacting Ras like 2)
- NLRP4 (NLR family pyrin domain containing 4)
- NPRL3 (NPR3 like, GATOR1 complex subunit)
- OLFM4 (olfactomedin 4)
- PABPC1L (poly(A) binding protein cytoplasmic 1 like)
- PALS1 (protein associated with LIN7 1, MAGUK p55 family member)
- PAQR5 (progestin and adipoQ receptor family member 5)
- PCDHB9 (protocadherin beta 9)
- PIGS (phosphatidylinositol glycan anchor biosynthesis class S)
- PIK3C2B (phosphatidylinositol-4-phosphate 3-kinase catalytic subunit type 2 beta)
- PLEKHS1 (pleckstrin homology domain containing S1)
- POTEC (POTE ankyrin domain family member C)
- PPARGC1A (PPARG coactivator 1 alpha)
- PPL (periplakin)
- PPP1R3C (protein phosphatase 1 regulatory subunit 3C)
- RAB3D (RAB3D, member RAS oncogene family)
- RAPH1 (Ras association (RalGDS/AF-6) and pleckstrin homology domains 1)
- RECQL5 (RecQ like helicase 5)
- RIC1 (RIC1 partner of RAB6A GEF complex)
- RNF19A (ring finger protein 19A, RBR E3 ubiquitin protein ligase)
- RNF41 (ring finger protein 41)
- RPS6KA2 (ribosomal protein S6 kinase A2)
- SDC4 (syndecan 4)
- SEMA3E (semaphorin 3E)
- SH3BP2 (SH3 domain binding protein 2)
- SIRT3 (sirtuin 3)
- SLC30A1 (solute carrier family 30 member 1)
- SMAD7 (SMAD family member 7)
- SMCP (sperm mitochondria associated cysteine rich protein)
- SSH3 (slingshot protein phosphatase 3)
- SYNC (syncoilin, intermediate filament protein)
- TES (testin LIM domain protein)
- TMEM266 (transmembrane protein 266)
- TMEM37 (transmembrane protein 37)
- TMOD1 (tropomodulin 1)
- TNFRSF11B (TNF receptor superfamily member 11b)
- TOMM20L (translocase of outer mitochondrial membrane 20 like)
- TRAF4 (TNF receptor associated factor 4)
- TRIM55 (tripartite motif containing 55)
- TRMT9B (tRNA methyltransferase 9B (putative))
- TXNIP (thioredoxin interacting protein)
- UBE2H (ubiquitin conjugating enzyme E2 H)
- YJEFN3 (YjeF N-terminal domain containing 3)
- ZNF419 (zinc finger protein 419)
- ZPBP2 (zona pellucida binding protein 2)

Down-regulated or lower (139):
MMP16, PLXNC1, ELL, NPC1, CPSF6, GRK5, FRMD4A, PATE4, ABTB3, PKIA, NBPF10, CAPN2, SLX1B, IFFO2, EFHD2, FRMD6, PITPNC1, MTFP1, MLPH, PRXL2A, PELO, FOXK1, SIPA1L3, ZNF143, TNRC6A,
TIE1, ABHD17C, CEP192, TMC7, HMGA1, KCNN2, MAML3, TMEM39A, PPP1R15A, SMAGP, CDYL, HM13, TCEAL5, DYRK3, SLC25A18, PTPRH, PLPP6, BCL10, ZC3H12C, MAP2K1, KCNH4, ESM1, NFXL1, FHAD1, SIRPG,
KCNMA1, TIPE1, SMTN, RGS19, SLC28A3, COL17A1, SNX8, SPRED3, HGS, KCNH8, MEX3C, QSOX1, HPCAL1, TM4SF19, PPP1R3B, MT2A, IL31RA, QSER1, HSPH1, PRPF38B, ZP4, ARNT2, RGMB, C17orf67, MEAK7,
CACHD1, MEX3D, TLN1, INSC, FEZ2, SEMA4D, NPPB, RANBP6, PLAUR, DYDC1, ZNF318, CFAP58, MARCKS, LDHA, CCDC85B, MYADM, CYLD, IL24, MAPKBP1, ARHGEF3, STEAP1, FAM241B, TMEM70, CCBE1, TMEM158,
EPB41L4B, RAC2, STC1, HMGA2, MFSD2B, PPFIBP1, MPP4, SPAG9, SEMA4B, CD93, HSP90AA1, SSH1, HHEX, PELI3, GBP5, ANKRD12, KIF3C, BTN2A2, ASB1, STX1A, CPOX, RAP2B, PDPK1, REG1A, IFFO1,
TNFAIP3, PRKAR2B, HIPK2, TMEM170A, OCIAD2, CDC27, C11orf68, AK5, CCDC50, ENAM, SDF2L1, ADAMTS6, SEMA7A, DUSP6
